Organism: Homo sapiens
Source: Enrichr library LINCS L1000 Chem Pert
Set type: genes differentially expressed after treatment with a drug or compound
Resource: https://clue.io/

Up-regulated or higher (106):
- FRY (FRY microtubule binding protein)
- AP2S1 (adaptor related protein complex 2 subunit sigma 1)
- ARID5B (AT-rich interaction domain 5B)
- JPT2 (Jupiter microtubule associated homolog 2)
- PGRMC1 (progesterone receptor membrane component 1)
- GPR107 (G protein-coupled receptor 107)
- ST6GAL1 (ST6 beta-galactoside alpha-2,6-sialyltransferase 1)
- AKIRIN2-AS1
- TBXA2R (thromboxane A2 receptor)
- HNRNPAB (heterogeneous nuclear ribonucleoprotein A/B)
- GPC1 (glypican 1)
- HSPB1 (heat shock protein family B (small) member 1)
- KIF5C (kinesin family member 5C)
- AKR1B1 (aldo-keto reductase family 1 member B)
- UBE2C (ubiquitin conjugating enzyme E2 C)
- C1orf54 (chromosome 1 open reading frame 54)
- ECH1 (enoyl-CoA hydratase 1)
- NABP1 (nucleic acid binding protein 1)
- CCDC59 (coiled-coil domain containing 59)
- HSD17B11 (hydroxysteroid 17-beta dehydrogenase 11)
- REG1CP (regenerating family member 1 gamma, pseudogene)
- CCR9 (C-C motif chemokine receptor 9)
- ATP11A (ATPase phospholipid transporting 11A)
- ATP2B1 (ATPase plasma membrane Ca2+ transporting 1)
- HEMK1 (HemK methyltransferase 1, mitochondrial release factors N(5)-glutamine)
- UBQLN2 (ubiquilin 2)
- ELAC2 (elaC ribonuclease Z 2)
- ARRB2 (arrestin beta 2)
- GABRA3 (gamma-aminobutyric acid type A receptor subunit alpha3)
- BCLAF1 (BCL2 associated transcription factor 1)
- ITGA4 (integrin subunit alpha 4)
- ZNHIT6 (zinc finger HIT-type containing 6)
- LAP3 (leucine aminopeptidase 3)
- P4HA2 (prolyl 4-hydroxylase subunit alpha 2)
- ANGPTL2 (angiopoietin like 2)
- TGFB2 (transforming growth factor beta 2)
- GLP2R (glucagon like peptide 2 receptor)
- COL10A1 (collagen type X alpha 1 chain)
- CSNK2A1 (casein kinase 2 alpha 1)
- CEACAM1 (CEA cell adhesion molecule 1)
- CCND2 (cyclin D2)
- GREM2 (gremlin 2, DAN family BMP antagonist)
- ATP2B3 (ATPase plasma membrane Ca2+ transporting 3)
- C11orf71 (chromosome 11 open reading frame 71)
- LOC220594
- ZNF91 (zinc finger protein 91)
- RAC2 (Rac family small GTPase 2)
- RAD50 (RAD50 double strand break repair protein)
- ACTL8 (actin like 8)
- AKR1A1 (aldo-keto reductase family 1 member A1)
- PKP3 (plakophilin 3)
- ADCY2 (adenylate cyclase 2)
- CARMIL1 (capping protein regulator and myosin 1 linker 1)
- CA14 (carbonic anhydrase 14)
- ZNF783 (zinc finger protein 783)
- ZNHIT3 (zinc finger HIT-type containing 3)
- DSG2 (desmoglein 2)
- FOXO1 (forkhead box O1)
- DPT (dermatopontin)
- SNRPD1 (small nuclear ribonucleoprotein D1 polypeptide)
- ADAMTS7 (ADAM metallopeptidase with thrombospondin type 1 motif 7)
- GZMA (granzyme A)
- CDK17 (cyclin dependent kinase 17)
- AGAP2 (ArfGAP with GTPase domain, ankyrin repeat and PH domain 2)
- CYP4A11 (cytochrome P450 family 4 subfamily A member 11)
- MATR3 (matrin 3)
- MPIG6B (megakaryocyte and platelet inhibitory receptor G6b)
- OGFRL1 (opioid growth factor receptor like 1)
- BATF (basic leucine zipper ATF-like transcription factor)
- CHI3L1 (chitinase 3 like 1)
- NUSAP1 (nucleolar and spindle associated protein 1)
- H4C4 (H4 clustered histone 4)
- GTSE1 (G2 and S-phase expressed 1)
- CALU (calumenin)
- GPR137 (G protein-coupled receptor 137)
- DPM2 (dolichyl-phosphate mannosyltransferase subunit 2, regulatory)
- CCL25 (C-C motif chemokine ligand 25)
- UTP14A (UTP14A small subunit processome component)
- ZNF79 (zinc finger protein 79)
- IL13RA1 (interleukin 13 receptor subunit alpha 1)
- CHD8 (chromodomain helicase DNA binding protein 8)
- HOXA1 (homeobox A1)
- AQP1 (aquaporin 1 (Colton blood group))
- ANXA4 (annexin A4)
- FGF5 (fibroblast growth factor 5)
- C5 (complement C5)
- PPIL2 (peptidylprolyl isomerase like 2)
- HDAC6 (histone deacetylase 6)
- CYP51A1 (cytochrome P450 family 51 subfamily A member 1)
- PAGR1 (PAXIP1 associated glutamate rich protein 1)
- ZNF512B (zinc finger protein 512B)
- MTERF3 (mitochondrial transcription termination factor 3)
- APOO (apolipoprotein O)
- HNF4G (hepatocyte nuclear factor 4 gamma)
- ZNHIT2 (zinc finger HIT-type containing 2)
- AMDHD2 (amidohydrolase domain containing 2)
- PWP1 (PWP1 homolog, endonuclein)
- GABRB3 (gamma-aminobutyric acid type A receptor subunit beta3)
- KCNK1 (potassium two pore domain channel subfamily K member 1)
- ARHGAP28 (Rho GTPase activating protein 28)
- AASS (aminoadipate-semialdehyde synthase)
- NARS2 (asparaginyl-tRNA synthetase 2, mitochondrial)
- CDC5L (cell division cycle 5 like)
- SMNDC1 (survival motor neuron domain containing 1)
- PAIP1 (poly(A) binding protein interacting protein 1)
- PRCP (prolylcarboxypeptidase)

Down-regulated or lower (77):
- TRIB3 (tribbles pseudokinase 3)
- ZNF586 (zinc finger protein 586)
- ABCC6 (ATP binding cassette subfamily C member 6)
- KRT4 (keratin 4)
- FAP (fibroblast activation protein alpha)
- GNB1 (G protein subunit beta 1)
- DOCK6 (dedicator of cytokinesis 6)
- DCAF7 (DDB1 and CUL4 associated factor 7)
- LYRM1 (LYR motif containing 1)
- ATP6V0A2 (ATPase H+ transporting V0 subunit a2)
- SNHG20 (small nucleolar RNA host gene 20)
- C6orf62 (chromosome 6 open reading frame 62)
- LDLRAP1 (low density lipoprotein receptor adaptor protein 1)
- DAXX (death domain associated protein)
- EIF4B (eukaryotic translation initiation factor 4B)
- RECK (reversion inducing cysteine rich protein with kazal motifs)
- HS3ST3A1 (heparan sulfate-glucosamine 3-sulfotransferase 3A1)
- HUS1 (HUS1 checkpoint clamp component)
- CLEC2B (C-type lectin domain family 2 member B)
- KRIT1 (KRIT1 ankyrin repeat containing)
- CRYGC (crystallin gamma C)
- GAS7 (growth arrest specific 7)
- CHD3 (chromodomain helicase DNA binding protein 3)
- AIF1 (allograft inflammatory factor 1)
- CYP2E1 (cytochrome P450 family 2 subfamily E member 1)
- B3GALT1 (beta-1,3-galactosyltransferase 1)
- CANT1 (calcium activated nucleotidase 1)
- GYPA (glycophorin A (MNS blood group))
- CAMSAP2 (calmodulin regulated spectrin associated protein family member 2)
- AMACR (alpha-methylacyl-CoA racemase)
- FGFR3 (fibroblast growth factor receptor 3)
- ADH1B (alcohol dehydrogenase 1B (class I), beta polypeptide)
- CEP97 (centrosomal protein 97)
- ANK1 (ankyrin 1)
- MISP (mitotic spindle positioning)
- DICER1 (dicer 1, ribonuclease III)
- PCM1 (pericentriolar material 1)
- TIAM1 (TIAM Rac1 associated GEF 1)
- STAT5B (signal transducer and activator of transcription 5B)
- SPATA6 (spermatogenesis associated 6)
- DMAC2L (distal membrane arm assembly component 2 like)
- PLEKHH3 (pleckstrin homology, MyTH4 and FERM domain containing H3)
- CLEC1B (C-type lectin domain family 1 member B)
- CSNK1A1 (casein kinase 1 alpha 1)
- FAT1 (FAT atypical cadherin 1)
- ALDH9A1 (aldehyde dehydrogenase 9 family member A1)
- GNPAT (glyceronephosphate O-acyltransferase)
- NRAS (NRAS proto-oncogene, GTPase)
- HFE (homeostatic iron regulator)
- IL17RC (interleukin 17 receptor C)
- HEG1 (heart development protein with EGF like domains 1)
- ANAPC13 (anaphase promoting complex subunit 13)
- RUVBL1 (RuvB like AAA ATPase 1)
- TMEM258 (transmembrane protein 258)
- ACTL7A (actin like 7A)
- GJB3 (gap junction protein beta 3)
- BHLHE40 (basic helix-loop-helix family member e40)
- MELK (maternal embryonic leucine zipper kinase)
- PRDM14 (PR/SET domain 14)
- IGHM (immunoglobulin heavy constant mu)
- ALDOA (aldolase, fructose-bisphosphate A)
- CD46 (CD46 molecule)
- PRR5 (proline rich 5)
- DNAJC4 (DnaJ heat shock protein family (Hsp40) member C4)
- NUS1P3 (NUS1 pseudogene 3)
- PRUNE1 (prune exopolyphosphatase 1)
- EML3 (EMAP like 3)
- NPEPL1 (aminopeptidase like 1)
- EGFR (epidermal growth factor receptor)
- HUNK (hormonally up-regulated Neu-associated kinase)
- TCP11L1 (t-complex 11 like 1)
- CASKIN2 (CASK interacting protein 2)
- HSPH1 (heat shock protein family H (Hsp110) member 1)
- CAPRIN1 (cell cycle associated protein 1)
- RETREG2 (reticulophagy regulator family member 2)
- CENPC (centromere protein C)
- IDUA (alpha-L-iduronidase)

Set: CPC018 A375 6H-strophanthidin-10.0
